# IRAK4 knockdown 96h A375

Organism: Homo sapiens
Source: Enrichr library L1000 Kinase and GPCR Perturbations
Set type: genes differentially expressed after knockdown, knockout, mutation or overexpression of the named gene
Resource: https://clue.io/

Up-regulated or higher (300):
HMBOX1, HOXC13, FETUB, CLCN2, PDX1, GPR45, CFAP46, TPP1, ZFTRAF1, TEX13A, IKBKB, MC3R, CYP2U1, SLC8B1, AGR2, FAM66D, TMEM209, SGCD, LOC399904, ASPHD1, RNF17, PRAMEF11, RPS26, SIX5, C13ORF41,
FN3K, RAB40A, TAF1, CILP, TEP1, CASR, NISCH, CCNK, RNASEH1, SLC19A4P, OR2F1, HTR7, IFT38, QTMAN, GPR75, CATSPERZ, ACADS, APEX2, GIP, TTLL12, LOC440792, SLC34A1, CEACAM21, MAG, TEX10,
SNX17, LOC441601, ANKH, LOC51145, ST3GAL4, LOC92249, FCAR, LRRC42, GABRR2, SPATA1, HNF1A, ST6GALNAC2, ROM1, BECN1, EMX1, ZNF212, TTC12, A4GNT, MED17, CPNE6, HES2, AIRE, KDM4D, SH3BP5, MRTFA,
SMNDC1, ETV5, SLC22A7, PTCH2, CSDE1, SLC35F6, MAPK11, RRP12, MYF5, NAP1L3, RBM4, IBA57, ZSCAN32, MAPK1, RANGAP1, DCUN1D4, DNAJC4, EPHB1, GRTP1, PES1, WSCD1, HR44, HR, ERBB3, ALX3,
MED9, ROPN1B, CNIH3, KCNIP2, CGREF1, RPL28, LINC02249, PFKFB4, PCYT1B, ACAD10, LOC730227, DRD1, TTC38, RAP2B, THPO, MYO16, MUC6, FOXD2, SGTA, PCDH1, IQSEC2, TMEM238L, HS2ST1, HLA-DOA, LY6G6E,
LIPA, KRT19P2, RMND5B, TSPO2, RUNX2, P2RX2, KLK14, CDKN2A, H2BC15, TMOD1, SEC22B, RUNX1, IL1A, NEU2, SRC, SLC5A2, LOC100294145, MIR622, DDO, NFKB1, TRPC2, CPLANE2, TCTN1, WFS1, TPT1,
ADAM8, LZTS1, CRACDL, VWA7, TNFSF8, PHF7, PDCD11, SRRD, POM121L2, NPY4R, SLC9A2, KDM3A, ATP2B3, CDC14A, SIGLEC8, LARGE1, ITFG2, CNOT4, H2AC4, HEYL, ADAT1, FZD8, LRRN2, CDH15, KLHL21,
FGF6, TEX13B, ARHGAP1, TAF1D, CLSPN, ATP4A, GRIK2, KCNC2, PRAMEF12, EXOG, PLXNA1, LDAH, NPHP4, MFSD12, DMRT1, KCNQ3, DOP1A, PRDM9, TLN2, TRMT1L, NAT8B, TRIM23, MCM3AP, AKAP13, KANSL3,
ACVR1B, NEUROG3, IKZF1, ATP8B3, NRDE2, SPIN1, VCX2, INSL3, HOXD12, CCL7, CCT8, NRP1, ADAMTS7, PLEC, POU6F1, DDX42, DHX29, HEMK2, C22orf31, CEP162, PIWIL2, SLC66A3, WDR4, SEMA6B, CRYBG2,
BTBD7, PRDM14, NBR2, TOB2, OR2H1, OR10H1, MIEF1, BAIAP2, NDOR1, ZNF205-AS1, PLA2G2E, FAT1, TLL2, ADRA1A, SH3GLB2, OXT, AKAP10, EIF4ENIF1, DPP3, UBE3B, DESI1, SHBG, MAPK4, EPHB3, KIF25-AS1,
GPR3, NCF4, DOCK6, CHEK2, ZNF428, RPL17, P2RX3, MEX3C, ITIH4, RPL32, RASA3, CLDN16, PDZD7, GPRIN2, OR7A17, KHDRBS2, GPT, MGC2752, ATXN10, ELAC1, WIPF2, MRAS, C3orf36, STAM2, GPR4,
CASKIN2, AKAP4, ALLC, TRBV10-2, SEMA5A, GPLD1, PCDHGA9, OR3A2, CYRIB, ZNF79, HES1, SLC9A3, TSKS, ADGRF1, RPL21, GJA9, SLC12A4, PVT1, DUSP7, WNT2B, FEZ2, TPH1, NOP14-AS1, SNAP25, SATB1

Down-regulated or lower (300):
MAN1A2, KIF23, RPL41, VENTXP1, LOC100505960, SRPK1, CYP7B1, NIPBL, CPLX2, ZNF3, CDC6, CDADC1, PCDHA2, NSUN5P1, NAGLU, ECSIT, CDC5L, ADAM11, DGCR11, TRMT44, SSR1, RPL13A, SIRPB1, GNA11, SEC14L4,
RPL39, LPGAT1, EFCAB14, BRSK2, NOS1, SLC35F5, NUDT7, NUDC, ELSPBP1, PMS2P2, KIR2DL1, ART1, ADGRB3, ZFP30, CDC25C, PRKRIP1, DST, UCHL5, TJP1, ARL3, PDS5A, CENPI, UBE2C, LGALS14, UBE3A,
SNX13, TCF12, ASXL1, POP1, NUP153, NR2F6, BLMH, SCCPDH, BLTP3B, PDHX, ARR3, SNRPA1, INTS14, BRCA2, EHMT1, STK25, SNAP23, ELL2, C3orf18, UBE2L3, FEM1B, CDC25A, NUP205, ZNF343, ZNF771,
SIM1, TAB1, GLUD1, DMC1, TLK1, RAB27A, PRR3, JPH2, GPR31, NEUROD4, PCDHGA11, GOLGA2P5, HYI, PYGO1, PACRG, ITGAE, DISC1, TRH, REG1CP, TK1, SEC14L3, TRIP11, TRMO, GRM2, SDHB,
RPSA, TMEM39B, ARSD, KIR3DS1, TRPV5, DCAF7, MTMR8, INPP5J, DNAI2, CEP97, CENPC, TRIM21, ABCC9, RGS12, ATG12, NRF1, GNL3LP1, NCAPH2, CCDC70, CENPB, GSR, TYMS, FHL3, ADGRB2, RPS15,
STARD3, HYDIN, CTAGE1, TAFAZZIN, ELMO1, ATXN2L, METTL2B, ZIC4, ELOA, LBX1, ATAD3A, RPL3L, ANP32CP, OR7C1, ANKHD1, IGLV6-57, DEK, BIRC5, HCRTR1, KRTAP1-3, SYPL1, BAIAP2L2, PRUNE1, DUT, SMIM8,
DUS2, PIN1P1, ASCL3, ADRA1B, CBR1, TEX28, COL19A1, GEMIN4, ZFPL1, CCDC33, ALX4, MGC2889, UBXN1, CXCL2, SEC13, RFC1, ACKR2, KRT36, MAST1, PDC, TES, MKRN7P, RPS3A, MTNR1A, GLB1,
MSH6, HMGXB3, MPZL1, TRIM3, PGAM1, KCTD9, TUBGCP4, CCDC91, ANKRD40, PSMA3, SEMA6C, DONSON, ZNF76, CDC45, PLK4, FRS2, FLJ20712, LRRFIP2, TBX5, ZNF460, RNH1, CAPN1, KISS1, HBS1L, RANBP1,
CHRNB4, RARS2, MTMR2, IFNA16, TIMM17A, KRT38, RAD51C, IDH3B, ADGRE3, KTN1, CD209, PLAAT2, RPS24, PXMP4, EEF1A1, PIDD1, GDF15, PRKAG2, MRM2, PKN1, RPN1, SMC1A, EPB41L5, RBM12B-AS1, RPL18,
CDKN2C, TAF5, DPH5, ZNF41, SH2D3C, MINPP1, CORO7, HAUS4, FBXO5, GRIN2D, OAS3, TLK2, CEBPA, OR2J3, ABCB11, ITGB1, ZNF221, FDPS, PSG7, LINC00588, UTP18, TAS2R7, BICD2, ERV3-2, BRD7,
SPAST, PHF3, NOVA1, TM2D3, UBOX5, RPS18, CLCA1, KCNA4, MIOS, SKA1, CACNG1, ZBTB44, IQCK, SAG, CHRNB3, ELF2, OPRL1, GRM7, SENP5, KCNB2, TCP11L1, CNTLN, PSG1, ZMYM1, RASGRP2,
RAB28, SLC35F2, CCDC82, USP16, AQP6, CLIP1, ENDOU, RRAGD, CHRM2, ZNF609, PDLIM3, RPS23, GTF2A1, GFOD1, TASOR, CPAP, SAMD4A, LOC145678, OLFML1, TUBA1B, GPR135, KCNE5, FBXL8, FLOT2, ZNF292
